Perturbed factor: LDB1 (DataSet_02_35)
Species: Homo sapiens
Database: KnockTF
Method: differential expression after knockdown or knockout of a transcription factor or cofactor; direction is not given

Most changed genes, in the source's order (500):
DPP6, DNAH6, PAWR, SGCE, DTX1, CHIT1, BMP7, KRT78, PARVG, EFEMP1, HAL, LOC643733, B3GALT5, SLC47A1, PADI1, MPPED2, PSD3, CHRFAM7A, INPP4B, ADAMTS18, EPS8, SIPA1L2, ATP6V1G2, RGS8, DPYSL5,
KRT6A, PRTG, KCNH6, RGS6, IL11, CDYL2, PAX5, RAX, ABCG5, SCHIP1, GCNT1, PRKCH, EBF2, SPON1, ADA2, GRIA3, CALCRL, ESR1, DPYSL3, GALNT13, NAALADL2, WBP2NL, GPR19, FGF8, CHADL,
B3GAT1, SRL, MOG, ADRA2B, KCNC2, B4GALT6, KCNMB2, SHISAL2A, LSAMP, ZNF469, ZMYND15, FHL1, RAET1K, AUTS2, GNA14, NLRP3, PARM1, SLC13A5, ACSS3, CD300LG, ACOX2, RASGRF1, LIN7A, GRIK3, PRELP,
INSYN2B, EMX2OS, WWC1, IL13, SLC19A3, SYCP3, OR4D9, TNC, ISM2, PODN, CHRNA3, PMEPA1, RBP1, FOXC1, SMYD1, ANGPTL2, DRGX, LILRB4, LINC03040, IGFBP2, CRHR1, AP1M2, ADAM28, ATP13A4, LRMDA,
LILRB1, PDE6A, SCNN1B, KRT9, TNFSF15, GLB1L3, CYP8B1, TNFRSF4, ITK, EPB41L4A, FAM20C, DLX6, ADORA1, CDK5R2, SHISA9, DGKI, SLIT2, KLKP1, MEGF11, TMIGD2, DNAH9, OPN1SW, LMO3, PAG1, CCN6,
SYT6, IL22RA1, ZAN, HMGA2, ACAN, BDKRB2, CD34, GPX2, CTNNA3, JAKMIP3, COL25A1, CCDC68, FMO3, TAGAP, SPSB4, SEMA3E, LCN15, HUNK, TMEM174, CDH6, ZNF382, PCDHA4, TRIM31, KCNN2, MALL,
PRPS1L1, GRAMD1B, PHEX, SLC6A4, LOX, CXCR1, ENPP6, BMPER, FOLR2, NSG2, MAFB, NPY6RP, DBIL5P2, PCBP3, PSG4, CREB3L3, EPB41L3, GGT6, GPC5, GRIN2A, INMT, ETV3L, EPSTI1, TCEAL7, ADRB1,
EPN3, ADCY2, MTUS1, FBN2, ADAMTS17, KLK5, OR6S1, PRTN3, FOXD4L5, HIGD1B, COL21A1, LTF, CBLIF, CALY, MRGPRG, TLL1, RIMBP2, TGFB2, PDE6C, NR5A2, TTLL9, DSG3, NOVA1, LRRC4C, ITIH2,
SLC5A10, L3MBTL4, VAT1L, LOC339803, TBC1D26, ELSPBP1, SLC5A9, PPAN-P2RY11, MYO10, SPAG17, AQP2, FBXO39, LOC100130950, CCL3L3, HNF1A, DLX3, MYOT, CYP1B1, PADI3, PTPRK, ELAVL4, GSDMA, OR1D2, MYL7, COL27A1,
OSCP1, USH2A, HOXD1, PRRT4, FAM149A, SHANK2, KLHDC7B, DRD4, SAP25, RHCG, GOLGA6B, GEM, AMN, CRIP3, ASB9, FMO1, ZNF423, TFPI2, PLA2G4A, F13A1, MYO1B, SLC34A1, MYBPC3, IFI44L, MYPN,
LPP, SORBS2, GOLGA6A, OLFML2B, SHE, SLC38A11, STOX2, CBY2, ZIC4, ZHX2, EPHB3, GRM7, SLC22A6, BTBD17, ARHGEF38, CORIN, MATN2, ATAD3C, ENAM, ENTREP1, GNLY, SGCB, CYP3A43, AMOT, NMNAT2,
MMP10, LINC02915, ZBTB7C, LGALS4, AK7, USHBP1, SLC22A2, BCHE, NR1I2, DNAH2, SH2D1A, CYP4F8, OR2C3, HRNR, ABLIM1, MYO1A, CRX, SMO, DSG1, GADD45B, ZAR1, ANKRD31, JAZF1, SGMS2, SLC6A17,
CLEC12A, CPLX1, CD244, MYCNOS, IL6R, IL7R, GGTLC2, IKZF2, ZNF486, FOLR3, GJB5, KRT19P2, DOCK5, PRDM6, KIF26A, HRH3, WFDC1, DDX25, CCKBR, CSMD2, GRM4, MRO, TRPM1, MYCN, CSH1,
MTTP, LPAR6, GFRA1, CACNA2D1, RSPH10B, PROM2, B3GNT7, B3GALT2, OR51E2, UMOD, RIMKLA, RIPK4, CCIN, FAM153CP, LOC388942, PLXNA4, TMEM229A, FBXW10B, CCL5, IL17C, ENOX1, LY9, GNAT2, SYCN, BCAR4,
ZNF750, APOC2, HSPB6, RDH8, OR51Q1, MMP2, CCR2, NCAN, DPEP3, SLC14A1, TUBA3E, TAC4, P2RY10, ARNT2, IRS2, RIPK3, CASQ1, FREM2, NPAS3, CALHM3, PSG3, LENEP, LTA, NR1H4, KCNIP3,
GPR62, ZAR1L, TLE2, KRTAP3-1, LIMCH1, LAMB4, NXPH1, LGSN, DPYSL4, TFF1, SLC26A5, CYP4F22, MAB21L2, MYT1L, H1-6, CRIP2, WDR38, ZNF454, GJA5, NKAIN1, KMO, LGALS7, FBLN7, MAP1S, F10,
TNNC2, BAIAP2L2, CDH3, VSX2, JPH2, ABI3BP, TCL1B, KCNQ1, TNS4, GRHL3, C1QC, RPL13AP3, IGSF22, TFF3, ITLN1, EPHA8, ALDH3B2, SLC6A1, ADCY1, SLC22A11, TULP1, MUC17, BTBD6, SPATA21, PTP4A1,
SULT1A4, CDKN1C, BARX2, PTPN3, KCNQ2, COL20A1, PCDH11X, TBC1D9, WNT5A, RGS4, KCNJ2, VSTM2L, PRDM5, SLC24A4, ADRA2A, ROBO4, ABCA9, SHROOM4, FBXO40, PRKACG, ZMAT4, SOX7, LOC100128398, SEPTIN4, TMEM132C,
CDC50B, ACSM2A, ARSI, C5orf47, CXCR3, ZNF860, TSSK1B, KRT42P, CES1P1, ACTN3, KCNJ18, SSH3, DYNC2H1, ACTL6B, TRIM61, MASP1, MCC, SAMD11, ZBTB8A, OR7A17, MEX3D, VSIG2, ATP6V1B1, HSF5, COL4A6,
SPINK4, NECAB2, IL13RA2, AMDHD1, GOLGA6C, CNTNAP2, PCDHGA12, SPATA13, GARIN1B, HTR1D, CAPN11, WNT16, APOA5, MUC5B, SACK1C, ENPP2, LPO, HBM, BPESC1, ENPP7, ZNF470, CACNG7, FBP2, EPHA1, DLGAP1
